Organism: Homo sapiens
Source: CM4AI KOLF21J CRISPRi Gene Perturbation Atlas, Harmonizome

Up-regulated genes (617):
ABCD4, ABHD14A, ACADS, ACOT9, ACP6, ACTR3C, ACTR8, ADAM8, ADAMTS14, ADCK1, AFAP1L1, AIFM2, AIRIM, AKAP6, ALCAM, ALKBH8, ALOX5, ALS2, AMOT, ANKRD45, ANKS4B, ANO1, APBB1IP, APOA1, APOBEC2,
APOBEC3D, APOBEC3G, APOLD1, AQR, AR, ARHGAP1, ARHGAP6, ARHGEF16, ARHGEF37, ARMC5, ARSB, ATF2, ATG2B, ATG4A, ATG9B, ATP2A2, ATRIP, ATXN7L3B, B3GNT4, B4GALT6, BCAS1, BEST2, BGLAP, BICDL2, BMP2K,
BRD3OS, BRD4, BTBD9, BTNL8, C19orf84, C1QTNF3, C2CD4D, C2orf80, C6orf52, CA3, CACNA1E, CACNA1I, CACNA2D2, CADM2, CALCOCO2, CALM2, CALML4, CASK, CAV1, CBLC, CBY3, CCDC121, CCDC181, CCDC195, CCDC200,
CCNJL, CD200R1, CD248, CD79B, CD82, CD83, CDH23, CDH7, CDHR4, CDIN1, CECR2, CENPK, CENPQ, CEP63, CFAP100, CFAP210, CFAP36, CFAP70, CFAP77, CFD, CFTR, CGREF1, CHCHD7, CHCT1, CHD9,
CHERP, CHL1, CHMP3, CHPT1, CHURC1, CIMIP5, CIT, CKMT1B, CLEC4C, CLGN, CLTRN, CNGB3, CNRIP1, COL16A1, COL1A2, COMTD1, COX6B1, CPAMD8, CPNE5, CPT1A, CRAMP1, CRYBA1, CRYZL1, CSGALNACT1, CTSK,
CXCL3, CYB561D2, CYP2R1, CYP4X1, DCP1B, DCTN5, DDB2, DDIAS, DDIT4L, DDX49, DEGS2, DENND2C, DFFA, DGKB, DGKD, DGKI, DHX58, DLEU7, DLGAP2, DNAJB12, DORIP1, DPEP1, DTYMK, DUSP15, DUSP19,
EDA2R, EFCAB9, EGFL6, EHD4, EHHADH, ELL3, ELN, EMILIN2, EMP3, ENO2, ENO4, ENTPD1, EOLA2, EPHB1, ESRP1, ETNPPL, ETV1, FAM13C, FAM193B, FAM43A, FAM43B, FAXC, FLT4, FOS, FUT9,
FXR1, FXYD3, FZD3, GABARAPL1, GALM, GALNS, GAREM1, GART, GAS1, GC, GDPD3, GFRA3, GGTA1, GIGYF1, GLI1, GLRA3, GNAO1, GNAZ, GNB4, GNRH1, GOLGA6L4, GOLT1B, GPN3, GPR153, GPR3,
GPR75-ASB3, GPR82, GRID1, GRIPAP1, GUCA1A, GUCA1B, GUCY2D, H3C3, H3C7, HEPHL1, HERC4, HIBCH, HIGD2A, HMGB2, HNRNPK, HORMAD2, HS3ST1, HSD11B1, HSP90B1, HSPB8, HTR1D, HTRA3, IL17D, IL1A, IL20RA,
IL21R, ING2, INMT, INSL6, INTS8, IQUB, ISM1, ITFG1, ITGA11, KANSL1, KAT5, KCNA6, KCNAB3, KCNH6, KCNIP1, KCNIP3, KCNK10, KCTD6, KIAA0408, KIAA0825, KIF11, KIF18B, KLF3, KLHL10, KLK5,
KPNA2, KRABD5, KRTAP13-4, LACC1, LAIR1, LAMA4, LBP, LCMT2, LCP2, LDB2, LDLR, LGALS8, LGMN, LHFPL7, LIFR, LINGO3, LMLN, LNX1, LOC114841035, LPIN3, LRP2, LRRC3, LRRC58, LRRC7, LRRK1,
LRRTM3, LURAP1, LY75, LYST, LZTS2, MAOA, MAP1S, MAP3K6, MAP6, MAPK13, MARCHF10, MATN2, MAVS, ME1, MED16, MEIS2, MGAM, MGAT4A, MIMS1, MINDY4B, MIP, MLF1, MLLT3, MMP17, MMP21,
MORC1, MROH6, MRPL36, MRPL46, MSH2, MSH4, MSI2, MSRB3, MT1E, MT1X, MTCL2, MTDH, MTFMT, MVB12B, MXRA8, MYCT1, MYO18B, MZT2A, NAGPA, NBEAL1, NBPF15, NEIL2, NEK10, NEXMIF, NFATC1,
NFATC2, NFE2, NFKBIA, NHERF2, NHLRC4, NKTR, NLRC4, NMNAT2, NNT, NOMO3, NPW, NR1D1, NREP, NRG4, NRM, NTF3, NUP58, NUTM1, ODAD1, OLFM2, ONECUT2, OPRM1, OPTC, OR10A4, OR2A12,
OR52A1, OR56A1, ORC1, OSBPL2, OSMR, P2RY11, PABPC1L2A, PAK3, PAMR1, PAPPA2, PAPSS1, PARD3B, PARN, PCCA, PCDH19, PCDHGB2, PCDHGB7, PCID2, PCSK1N, PCSK7, PCYT2, PDGFB, PDLIM3, PEBP1, PIH1D2,
PIK3IP1, PIP4K2A, PIP5K1B, PITX3, PKLR, PLAC8, PLCE1, PLEKHA6, PLIN3, PLK3, PLXNC1, POLR2D, POMK, POPDC3, POR, PPIH, PPP1R3B, PPP1R3C, PPP1R9B, PRELID3B, PROC, PROX1, PRR12, PRSS3, PRTN3,
PSCA, PSD, PSMC5, PSME4, PTH2, PTPN21, PTPRE, PTPRQ, PTS, PURG, PVALB, PXMP4, PYGL, PYGM, R3HDM2, RAB2B, RAB3A, RAB9B, RAD51D, RANBP9, RAP1GAP2, RAPGEFL1, RASGRF1, RASL12, RBM46,
RBP5, RCAN2, RELN, RHBDF1, RHBDL1, RHNO1, RHPN1, RNF152, RNF17, RNF5, ROPN1, RTBDN, RTN1, RUNDC3A, RWDD1, RWDD2A, RXFP2, S100A10, S100B, S1PR1, SAC3D1, SBK2, SC5D, SCARA5, SCN1A,
SEC14L5, SEC14L6, SEMA3G, SEPTIN4, SEPTIN7, SERF1A, SERP1, SERPINA10, SIGLEC15, SIX1, SKA3, SLA2, SLAIN1, SLC12A9, SLC16A2, SLC16A6, SLC17A7, SLC24A4, SLC25A22, SLC25A3, SLC25A30, SLC25A48, SLC26A3, SLC2A2, SLC37A1,
SLC4A7, SLC6A7, SLC75A1, SLC8A3, SLCO1B1, SLITRK4, SMARCC1, SMIM18, SMIM47, SNAI3, SND1, SNX11, SOAT1, SOWAHC, SOX10, SOX7, SPAG4, SPATA12, SPATA16, SPDYC, SPMIP6, SRCIN1, SSBP2, SSPN, ST6GALNAC6,
ST8SIA5, STAC3, STK26, STK38, STOX1, STUM, STXBP4, STYXL1, SV2B, SVOP, SWI5, SYDE1, SYTL4, TAFAZZIN, TAGLN3, TAPT1, TAS2R20, TBCC, TBX19, TCEANC, TCF19, TCL1B, TERF2, TFF3, TGFBR1,
TGM2, THOC7, THSD1, THSD7B, TIMMDC1, TLDC2, TLE2, TLE6, TM4SF18, TMCC1, TMEM215, TMEM242, TMEM62, TMEM82, TMEM88, TMLHE, TMPRSS11D, TMPRSS13, TNFAIP3, TNFRSF8, TNFSF4, TOP2A, TRADD, TRAPPC5, TRHDE,
TRIM15, TRIM34, TRIM5, TRMO, TRMT1, TRMT2B, TRMT61A, TRPV2, TSEN54, TSHZ2, TSPAN10, TSPAN32, TSPAN5, TTLL10, TTLL11, TUSC2, UBAP2, UBE2B, UBE4B, UBQLN1, UBQLN2, UBXN1, UNC5A, UPK3B, USP6NL,
VASH2, VIL1, VIPR1, VIPR2, VPS33B, VPS52, VPS9D1, WDR5B, WIZ, WNT9A, YPEL4, YWHAQ, YY2, ZCCHC24, ZCWPW2, ZDHHC11B, ZFP3, ZFP37, ZIC1, ZNF221, ZNF223, ZNF3, ZNF324, ZNF419, ZNF431,
ZNF468, ZNF470, ZNF488, ZNF521, ZNF528, ZNF530, ZNF570, ZNF653, ZNF71, ZNF737, ZNF763, ZNF772, ZNF777, ZNF792, ZNF81, ZNF865, ZW10

Silenced gene: PSMG3
